# Composition Plasma Source Aging GSE161469 1

Organism: Homo sapiens
Source: Enrichr library RNAseq Automatic GEO Signatures Human
Set type: genes differentially expressed between conditions of a GEO RNA-seq study

Up-regulated or higher (250):
ABCD3, ABHD2, AC013461.1, ACAP3, ACKR1, ACOT4, ACOT9, ACSL1, AFTPH, AIF1L, ALG2, ALS2CL, AMBRA1, ANKRD36, ANXA3, ARID1A, ARMC2, ARNT2, ATG14, ATXN1, AVL9, AZU1, BCAR1, BPI, BST1,
BUB1, C1D, C1orf54, C2CD2, CACNB4, CAD, CAMKK1, CCAR2, CCDC146, CCDC149, CCDC34, CCDC6, CCDC85C, CCDC88A, CCNB1IP1, CD300C, CD320, CDR2, CDT1, CEACAM8, CEMIP2, CENPU, CERS5, CGNL1, CHD3,
CLASP1, CLN3, CNIH3, COG4, COL1A1, CPOX, CRISPLD2, CROCCP2, CSAD, CXCL10, CXCR1, CYP1B1, DDB2, DDX52, DDX60, DESI2, DIS3L2, DLGAP5, DNAJB12, DNHD1, DPYSL3, DST, DUSP18, DXO, DYNC2I2,
DYSF, EIF2AK2, ELANE, ELMOD3, ELOVL6, EMC10, ERBB2, ESPN, ETV7, EVI5, EZH2, FAM120A, FAM219A, FBXO44, FCGR1A, FCSK, FERMT2, FGFBP2, FHDC1, FXR2, GATA6, GFI1, GHDC, GLG1, GPR141,
GSDMA, GTF2IP20, HACD2, HDAC6, HOMER3, HP, HSPBAP1, IFITM3, IFT80, IGF2, IHO1, IL1RN, IPO4, IRGQ, ITPRIP, JCAD, KANK2, KATNA1, KATNBL1, KCNN3, KLC3, KLHL9, KMT2B, KPNB1, LIN7A,
LRRC23, LRRC74B, LTB4R, LYPD5, MAGED1, MAPK7, MCM8, MFAP3, MICAL2, MIMS1, MPO, MRPL58, MS4A3, MT2A, MTCP1, NAMPTP1, NAXE, NBPF15, NCBP3, NEK2, NEK4, NF1, NFIC, NIBAN1, NKAP,
NPLOC4, NUBPL, NUDT2, NUSAP1, OLFM1, PARG, PARP3, PDE3B, PDLIM4, PGAP6, PGF, PGPEP1, PHLDA3, PHLPP2, PHOSPHO2, PIBF1, PIKFYVE, PINLYP, PIP4K2B, PIP5K1A, PITPNM3, PLA2G4C, PLCB1, PLXDC1, PMS2CL,
PNPO, POLH, PRDM5, PRIM2, PRKAR2A, PRTN3, PUS10, RBM33, RBMS2, RCC2, REEP4, REL, RFLNB, RHOU, RP11-644F5.10, RPS6KA2, RTF1, S100A12, SAMTOR, SAYSD1, SCMH1, SFXN4, SGO2, SLC24A1, SLC33A1,
SLC37A3, SLC66A1, SMYD4, SNX7, SOX6, SPC24, SPEF2, SPTLC2, SRARP, SRBD1, ST20-MTHFS, ST6GALNAC4, SWT1, SYMPK, SYNPO, SYTL3, TCEANC2, TIGAR, TINAGL1, TMEM138, TMEM8B, TPCN2, TRAPPC11, TRAPPC4, TRIM25,
TRIM26, TRIM39, TSLIG3B, TTC16, TTF2, TTN, TXNRD2, TYMS, UBE2E1, UBXN6, UST, VNN1, VPS53, VRK2, VSTM4, WWC3, ZNF136, ZNF18, ZNF468, ZNF483, ZNF570, ZNF71, ZNF780A, ZSWIM1, ZYG11B

Down-regulated or lower (250):
ABHD10, ABHD17B, AC013264.1, AC079325.6, ACOT2, ADPRM, AK5, ALG5, AP5M1, APBB1, ARMCX5, ASTE1, ATF7IP2, BCL11A, BDH2, BLNK, BRD1, CAMK1, CCDC93, CCNJ, CCNT2, CCR7, CD22, CD28, CD4,
CDC23, CDKN2AIP, CENPC, CEP41, CEP70, CH507-9B2.5, CHORDC1, CHUK, CLEC4G, COX19, CRLF3, CSE1L, CSNK1G3, CTD-2207O23.3, CWC22, CXCR4, CXCR5, CYSLTR2, DCAF17, DCP1A, DDX47, DDX56, DHX34, DNAJB14, DNAJC1,
DROSHA, DYRK2, EEIG1, EFR3A, EHBP1, ELP3, EMC8, ENTPD4, EPHX2, ERAL1, FAHD2A, FAM114A1, FAM117B, FBXO21, FBXO28, FBXW7, FCER2, FCRL3, FIP1L1, GABPA, GARS1, GASK1B, GATM, GCN1, GEMIN4,
GFM2, GFPT1, GIN1, GNPNAT1, GOLPH3L, GTF3C3, H2BC17, H2BC9, HAUS3, HDAC3, HGD, HIVEP2, HMGXB3, HUS1, IGHD, IGHG2, IGHM, IGLL5, IL27RA, IL7R, IPO8, IRF4, ITGA4, IWS1, JMJD1C,
KBTBD7, KDM4C, KLHL18, KMT2E, L3MBTL2, LEF1, LEMD3, LIG4, LILRA4, LRRC40, LRRC8B, LTB, LTV1, LYPD2, LYRM7, MAPK6, MARF1, MCPH1, MED14, METAP1, MSL2, MTND2P28, MYOM2, NDN, NOMO1,
NOMO2, NPAT, NR1D2, NUDCD1, NUP133, NUP43, OAS2, OPN3, OR2B6, OXNAD1, OXR1, PAPOLG, PELI3, PEX3, PI4K2B, PIGH, PIGV, PIK3IP1, PINX1, PJA1, PLBD1, PLSCR4, PNOC, POLR2M, PPCDC,
PPFIBP2, PPP2R1B, PPP5C, PRKCQ, PSPH, PTGER4, PTPN9, RAB11FIP2, RAD17, RALGPS2, RBMXL1, RFK, RFX7, RGS5, RHBDD1, RLIM, RNF138, RNF19A, RNF216, RP11-244H3.4, RRN3, RRP1B, RUBCNL, RWDD2B, S100B,
SCLT1, SEC23IP, SEC24A, SENP7, SESN1, SH2D1B, SH3D19, SIRPG, SLC38A2, SNX30, SOCS2, STAP1, STIM2, STRBP, STT3B, SUPT20H, SUV39H1, TADA1, TBC1D10A, TBC1D15, TBC1D4, TBCEL, TCEAL1, TCERG1, TCF4,
TCF7, TCL1A, TFB2M, TIFA, TIMM44, TIPARP, TMC8, TMCO6, TMEM102, TMEM106B, TMEM250, TMPO, TNFRSF17, TNFSF8, TRIB2, TRMT1L, TRMT61A, TTC13, TUBGCP3, TWF1, TXK, TXLNG, UBE2V2, UNG, USP11,
USP38, USP6NL, UTP18, WDR5, XPR1, ZDHHC16, ZDHHC7, ZFX, ZMYM1, ZMYM2, ZNF12, ZNF134, ZNF140, ZNF146, ZNF217, ZNF267, ZNF275, ZNF296, ZNF33A, ZNF354A, ZNF485, ZNF616, ZNF652, ZNF821, ZNF880

Study: GSE161469
